Set: CRCGN009_HEPG2_24H:D20
Species: Homo sapiens
Database: Harmonizome dataset Carcinogenome Chemical Perturbation Carcinogenicity Signatures
Description: tris(1-chloro-2-propanyl) phosphate 20.0 um perturbation at 24 h in HEPG2 (Carcinogenome)
Set type: small molecule perturbation
Association: gene-small molecule perturbation associations by differential expression of gene following small molecule perturbation
Measurement: gene expression by L1000 assay

Increased expression (41):
CDPF1, INPP4B, STIMATE, NUDT9, NOTCH1, GPER1, MAMLD1, MAPKAPK5, CRTAP, DCUN1D4, CIAO3, E2F2, CHMP6, DDB2, HERC6, SFTPB, MAP7, CHN1, SLC2A6, CBR3, CYCS, ADRB2, SNAP25, DNAJB2, EVL,
GAA, DIPK1A, P4HA2, SLC27A3, TUBB6, NUCB2, BAMBI, IDE, UBE2L6, KCNJ8, MICA, SMAD3, ZFYVE21, CDC25B, MVP, SOX3

Decreased expression (29):
LDHD PCNA ZNF586 ZW10 HMG20B DHRS7 MYC DNTTIP2 RPIA ST6GALNAC2 CHERP ADI1 CASP3 EIF5 CD320 TCERG1 ENOPH1 ZNF587B RFC2 SUV39H1 ITFG1 DPH2 MYL9 RBM7 SLC35A1
TCTN1 NUP62 HYOU1 BIRC2
